# EGR2 KD MOUSE GSE53388 CREEDSID GENE 2344

Organism: Mus musculus
Source: Enrichr library TF Perturbations Followed by Expression
Set type: genes differentially expressed after knockdown, knockout, mutation or overexpression of the named gene
Resource: http://www.ncbi.nlm.nih.gov/geo/

Up-regulated or higher (178):
Abtb1, Inpp5a, Eid2, Wdr25, Dnase1l3, Igf2bp2, Suox, Camk2n2, Gpr35, Cables1, Ccdc40, Gng11, Pdpn, Setd4, Morn4, Tmem191, Clec7a, Acbd7, Srsf12, Cd86, Aif1, Ebi3, Mob2, Sult2b1, Ly96,
Syde2, P2ry6, Cd200r1, Pla2g7, Ccr2, Defa3, Zfyve16, Ctse, Zan, Dmap1, Dkkl1, Lratd1, St7, Igsf6, Ubtd2, Cxcl3, Paqr3, Dpy19l3, Apoe, Krt10, Tnnt1, Galnt9, Zscan22, Unc5cl, Abhd4,
Klrg1, Hemgn, Mul1, Tbc1d4, C3, Tmem14a, Nlrx1, Prr5l, Tspan6, Stk32c, Il33, Jmjd7, Fbxo32, Zscan21, Ppp2r3a, Higd1c, Gzmm, Rhod, Irak2, Rbbp9, Kbtbd7, Adh4, Ggcx, Bco1, Lipt1,
Tnfrsf13b, Alg6, Chac2, Cradd, Abcc4, Sh3yl1, Bst1, Zkscan5, Ramp3, Col3a1, Trpm4, Rnd1, Ptges3l, Hgsnat, Vav3, Ctxn1, Slc17a6, Cxcl9, Coa7, Dnajb13, Slc6a12, Fbxo17, Zcchc18, Tnni3, Polr3gl,
Grb7, Iba57, Ndrg2, Csrp1, Fkbpl, Ovol2, Spo11, Znfx1, Stard10, Susd1, Ppfibp2, Ube2l6, Cmpk2, Dnajc12, Selenom, Gng3, Septin4, Ift43, Tmem106a, Nudt11, SAA3P, Cpa3, Glrx, Npdc1, Milr1,
Ppp1r3g, Trim46, Kctd17, Stx19, PTPRVP, Ccl8, Lrrcc1, Nfe2, E2f7, Cdh17, Myl10, Cd180, Ugt1a10, Angptl4, Endou, Gna15, Slamf8, Ypel4, Atg10, Depdc7, Cd24a, Dhrs13, Mamdc2, Chrne, C1qa,
P4htm, Cpa2, Cpm, Nudt10, Tmprss6, Ttc16, Nyap1, Sbsn, Mest, Pard6b, Slc6a13, Coa4, Pex12, Lysmd1, Avpi1, Clec10a, Prss16, Cox7a1, Slc16a13, Ralgapa2, Gnat2, Ccr8, Hdc, Enpp4, Fam178b,
Ptpn3, Soat2, H4c11

Down-regulated or lower (109):
Trank1, Xcl1, Cplx3, Gap43, Hoxd10, Gbe1, Tfap2c, Adamtsl2, Epgn, Lad1, Mkx, Cd226, Slc26a10, Eppk1, Hspa1b, Celf5, Tsga13, P2ry1, Hoxd9, Nlrp14, OPRPN, Il10, Lmo3, Ryr2, Slc7a9,
Ankub1, Hspb1, Grm5, Chst1, Egr2, Aknad1, Fat3, Barhl2, Rtp3, Tmsb4x, Mir205, Slc12a3, Smco2, Grik1, Cyp26a1, Sat2, Cylc1, Ccdc169, Nckap5, Fam216b, Hoxc13, Ptcra, C6, Vwc2l, Drgx,
Ano4, Dmrta1, Zic2, Rnf182, Sowaha, Chit1, Pipox, Jchain, Foxq1, Pam, Magea5, Nanog, Pax1, Hoxc8, Polq, Pgbd1, Erich6, Cfhr3, Cox7b2, Wnt5a, Nkapl, Gzmb, Dzank1, Fos, Ifng,
Bhmt, Hoxa3, Grem1, Fbxo43, Fbn2, Pakap, Saxo1, Rpl32, Myrfl, Robo1, Tmem171, Zglp1, Hey2, Mfhas1, Rai2, Hao1, Isl1, Zfhx3, Marchf11, Misp, Gzma, Adamts19, Nhlh2, Gabrb1, Fgf18,
Krtap6-2, Rplp2, Kiss1r, Fcsk, Nemp1, Ccl3, Hey1, Veph1, Slc22a16

Study: GSE53388
